# MK-8353_A-427

Organism: Homo sapiens
Source: Harmonizome dataset Tahoe Therapeutics Tahoe 100M Perturbation Atlas
Set type: drug perturbation
Association: gene-drug perturbation associations by differential expression of gene following drug perturbation
Measurement: gene expression by RNA-seq

MK-8353 perturbation in A-427 cell line (Tahoe Therapeutics)

Increased expression (100):
- HSP90AB1 (heat shock protein 90 alpha family class B member 1)
- NPM1 (nucleophosmin 1)
- TXNRD1 (thioredoxin reductase 1)
- RPS2 (ribosomal protein S2)
- ITGB1 (integrin subunit beta 1)
- EIF1 (eukaryotic translation initiation factor 1)
- RPS8 (ribosomal protein S8)
- ERRFI1 (ERBB receptor feedback inhibitor 1)
- FTL (ferritin light chain)
- MYL6 (myosin light chain 6)
- KIF5B (kinesin family member 5B)
- TPM3 (tropomyosin 3)
- AREG (amphiregulin)
- PCM1 (pericentriolar material 1)
- P4HA1 (prolyl 4-hydroxylase subunit alpha 1)
- CPOX (coproporphyrinogen oxidase)
- SQSTM1 (sequestosome 1)
- PABPC1 (poly(A) binding protein cytoplasmic 1)
- EEF1A1 (eukaryotic translation elongation factor 1 alpha 1)
- AKAP9 (A-kinase anchoring protein 9)
- KLHL24 (kelch like family member 24)
- YBX1 (Y-box binding protein 1)
- ARRDC3 (arrestin domain containing 3)
- NIPBL (NIPBL cohesin loading factor)
- HSPA9 (heat shock protein family A (Hsp70) member 9)
- RB1CC1 (RB1 inducible coiled-coil 1)
- HSP90AA1 (heat shock protein 90 alpha family class A member 1)
- TAX1BP1 (Tax1 binding protein 1)
- RPS19 (ribosomal protein S19)
- TMEM41B (transmembrane protein 41B)
- SET (SET nuclear proto-oncogene)
- MED13 (mediator complex subunit 13)
- PPP1R15A (protein phosphatase 1 regulatory subunit 15A)
- DSPP (dentin sialophosphoprotein)
- RPS12 (ribosomal protein S12)
- TNPO1 (transportin 1)
- CCNL1 (cyclin L1)
- TBK1 (TANK binding kinase 1)
- HSPD1 (heat shock protein family D (Hsp60) member 1)
- PNRC1 (proline rich nuclear receptor coactivator 1)
- MDM2 (MDM2 proto-oncogene)
- RPL17-C18orf32 (RPL17-C18orf32 readthrough)
- APLP2 (amyloid beta precursor like protein 2)
- ARIH1 (ariadne RBR E3 ubiquitin protein ligase 1)
- NEK7 (NIMA related kinase 7)
- RPS6 (ribosomal protein S6)
- SON (SON DNA and RNA binding protein)
- SMC6 (structural maintenance of chromosomes 6)
- YBX3 (Y-box binding protein 3)
- KMT2E (lysine methyltransferase 2E (inactive))
- ACTR2 (actin related protein 2)
- SF3B1 (splicing factor 3b subunit 1)
- USP9X (ubiquitin specific peptidase 9 X-linked)
- SPAG9 (sperm associated antigen 9)
- OGA (O-GlcNAcase)
- ADAM17 (ADAM metallopeptidase domain 17)
- DENND4A (DENN domain containing 4A)
- RICTOR (RPTOR independent companion of MTOR complex 2)
- PREPL (prolyl endopeptidase like)
- BCL6 (BCL6 transcription repressor)
- RARS1 (arginyl-tRNA synthetase 1)
- ATF6 (activating transcription factor 6)
- PDK4 (pyruvate dehydrogenase kinase 4)
- BRD2 (bromodomain containing 2)
- EIF4A2 (eukaryotic translation initiation factor 4A2)
- FXR1 (FMR1 autosomal homolog 1)
- PEG10 (paternally expressed 10)
- NUP58 (nucleoporin 58)
- BCAS3 (BCAS3 microtubule associated cell migration factor)
- RAB5A (RAB5A, member RAS oncogene family)
- PCBP2 (poly(rC) binding protein 2)
- NRDC (nardilysin convertase)
- WDR26 (WD repeat domain 26)
- MAP3K13 (mitogen-activated protein kinase kinase kinase 13)
- SF3B2 (splicing factor 3b subunit 2)
- CHD1 (chromodomain helicase DNA binding protein 1)
- GARS1 (glycyl-tRNA synthetase 1)
- GOLGB1 (golgin B1)
- ADIPOR2 (adiponectin receptor 2)
- KDM3A (lysine demethylase 3A)
- HBP1 (HMG-box transcription factor 1)
- DDB2 (damage specific DNA binding protein 2)
- UBA6 (ubiquitin like modifier activating enzyme 6)
- B2M (beta-2-microglobulin)
- MAP3K2 (mitogen-activated protein kinase kinase kinase 2)
- ARHGEF12 (Rho guanine nucleotide exchange factor 12)
- DSCAM (DS cell adhesion molecule)
- POLR2A (RNA polymerase II subunit A)
- XPC (XPC complex subunit, DNA damage recognition and repair factor)
- ANP32B (acidic nuclear phosphoprotein 32 family member B)
- NAMPT (nicotinamide phosphoribosyltransferase)
- SFPQ (splicing factor proline and glutamine rich)
- PJA2 (praja ring finger ubiquitin ligase 2)
- AFTPH (aftiphilin)
- NKTR (natural killer cell triggering receptor)
- TFG (trafficking from ER to golgi regulator)
- LRRFIP2 (LRR binding FLII interacting protein 2)
- C6orf62 (chromosome 6 open reading frame 62)
- HSPA4 (heat shock protein family A (Hsp70) member 4)
- RPL23 (ribosomal protein L23)

Decreased expression (100):
NLGN1, SEMA3A, PCDH7, SMURF2, SERPINB2, ROBO2, RASAL2, TMSB10, DPYD, NHSL1, ZNF804A, ALDH1A1, HMGA2, EHBP1, DLC1, ACTG1, SCD, CELF2, LRRTM4, SEMA3C, PDE4D, SRGAP1, CMIP, SNCA, MACF1,
PITPNC1, DST, SYT1, MGAT4C, DTNA, KCNQ5, RAB7A, RIMS2, GAPDH, VIM, TENM3, MSRB3, PTMA, BCHE, EIF4G3, ASPH, RERE, MKI67, RABGAP1L, CCN2, ADGRG6, HMGA1, NEBL, CUX1, P3H2,
CLDN1, CCSER1, SLC2A3, AKAP12, PDGFC, TRIO, MARCHF4, TAS2R14, UBE2E2, ITGA2, NF1, HSP90B1, ANXA1, MYPN, DCBLD2, NSD2, EXOC4, NR5A2, TGM2, ERBB4, NAV3, CRIM1, TM4SF1, ITGBL1, TUBB,
MBNL1, MMP12, BABAM2, AGAP1, EGR1, TFPI, EGFR, DIAPH3, BMPR1B, LRPPRC, ANKRD28, CARD16, CUBN, PRIM2, ANKRD12, FAF1, ASAP1, ERC1, SPIDR, COMMD10, GNB1, LMO7, CSMD3, SLC39A11, AK1
